Gene list: RBM6
Organism: Homo sapiens
Source: Enrichr library LINCS L1000 CRISPR KO Consensus Sigs
Set type: genes differentially expressed after knockdown, knockout, mutation or overexpression of the named gene
Resource: https://maayanlab.cloud/sigcom-lincs/#/Download

Up-regulated or higher (247):
C1QBP, SF3A2, MSMO1, TNFAIP6, SHOX2, APOC2, MMP9, EIF1AY, CD44, UPB1, APOM, NME1, SPRED2, NUDT1, ENO1, BATF3, GLDC, BCAM, LIG1, CXCR4, DDX3Y, RHCG, ENO2, AKR1B10, ALCAM,
LTBP3, HMG20B, CXCL9, ADGRE1, FDXR, PNMA8A, ZNF512B, PCCB, KRT6B, BCL11B, RORA, PRMT1, HOXC10, CDH2, VCAM1, TSLIG3A, KDM5D, MLF2, ATP6V1B2, KCNA5, UBE2M, HAL, PAH, FLNA, ACTN4,
STAT3, BAX, CYP4F3, SERPINE2, FMO3, NR0B1, CCL21, SRM, ADAT1, PRPF4, FGFBP1, UBB, RRS1, GSTA1, CCT6A, NELL2, KRT1, GPNMB, PLS3, BCHE, USP9Y, ZNF274, CSRP2, ATP6V1D, PTOV1,
GRWD1, FABP7, THBS2, CDC45, TGM1, RRM2, POMC, MRM3, SNCA, SELL, TYR, DEFB4A, ASPN, APOC3, E2F2, ALDOB, TRIM28, ABCB1, HMGCS1, TNKS2, KRT14, DMTN, UBE2S, NOTCH3, SALL1,
ELOVL2, ALDH8A1, TM7SF2, COL18A1, NT5DC2, MTA1, PRL, GUCY1A1, MAPT, CST7, CYP4A11, LAMP5, TUBB, TIMM22, SORD, RHOH, CRIP2, CSGALNACT1, BTBD2, DEFA5, ITIH2, NDUFC1, ACIN1, GSTP1, TRIM16,
LY6D, ISOC2, GAPDH, BCLAF1, SQLE, SHCBP1, DPYS, FIS1, NPY1R, MCM6, PFKL, RAB11FIP3, FLT3, TCTN1, ARHGAP17, PF4, SCG2, NELFCD, ATP6V0E2, RPS4Y1, THBD, PLIN3, COPS7A, ALDH3A1, CYP4F2,
KRT10, COXFA4L2, ATP5F1D, TBX2, GALNT14, NBEAL2, PRC1, F12, ABCB6, MYCN, ANP32E, APOB, GRINA, TUBB2A, PFN1, SNRNP70, ZNF580, NKG7, KMO, POLD2, PKM, NTS, DCAF6, COG7, CXCL14,
SORL1, SEC61G, BHMT, RGS5, CLEC11A, XCL1, ARG1, R3HDM4, HNRNPUL1, UMOD, PI3, RBM25, EXT1, CALML3, CCNB1, AIM2, SF3B3, DPEP1, CXCL12, DSG1, IL18RAP, KLK12, SLC2A4RG, TMCC2, KPNA2,
SIRT3, CSTA, TYRP1, GSTA4, DIPK1A, NPHS2, KCNJ16, BHMT2, ARID1A, THY1, LRRC17, NQO2, BBOX1, UCHL1, GLOD4, TPM2, CDC42BPB, PRR5, XPO7, NME4, GAS1, S100A12, RUNX3, SLC25A1, HSPA2,
SLC38A10, LSP1, TARBP1, ALDH4A1, TRIP6, SLC4A1, DHTKD1, EEF1A2, TNC, PDLIM2, RUVBL2, PLG, INPP5F, HTRA1, LMNB2, SUMO3, CRELD2, FGFR3, DNASE1L3, ASCL1, IGFBP5, YLPM1

Down-regulated or lower (239):
YBX3, BTBD3, MMP1, AQP3, ATF3, CCL20, PEG3, PLAT, LIMCH1, TSPAN1, NUPR1, PER2, PLIN2, TMBIM1, IFITM1, DHRS2, RHOBTB3, SLPI, NR1D2, GMFG, KRT19, GCH1, MUC4, POLR1D, SAT1,
DIXDC1, ALDH1A3, IL1R1, SEMA3C, PRSS23, HNMT, TUFT1, PLAAT3, SLC26A2, TNFAIP2, RND3, RIN2, CHI3L1, ARNT2, PRKACB, PGC, SPINK1, KRT23, PMAIP1, TRIB3, CFTR, LRRC1, CYP4B1, CFD, ST6GALNAC2,
SLC38A1, SCG5, ENC1, VAMP8, CACNA2D2, CXCL8, GPRC5A, VLDLR, ID1, PLBD1, PLAAT4, CD55, TXNIP, FDX1, DCLK1, DAB2, HIGD1A, BEX4, EGR2, HES1, EFNA1, ABCG1, NT5E, ADIRF, MFAP5,
RGCC, SCARB2, PLA2G2A, SPINT1, DLK1, UCP2, PRSS3, CXADR, SSBP2, COX7A1, SCGB2A1, TEX10, EPB41L4B, PPARG, TMSB15A, FAIM, MT1M, RNASE1, PTGS2, BCAR3, SIDT2, PDZD2, LTF, TACSTD2, MTF2,
CD52, PDP1, NR4A2, DUSP2, SCUBE2, COQ8A, HIC2, SLC2A10, EHF, SLC44A4, ARHGAP29, RARRES1, MOB4, TNFRSF21, CLEC2B, LPL, GLRX, POSTN, PPIC, SOCS2, DOCK9, EXPH5, FSTL1, RBM6, RCAN2,
NCK1, LEF1, FOXO1, HBEGF, DDIT3, FN1, SNAI2, SPIN1, MYO5C, TSC22D1, G0S2, COG2, CMTM6, WSB1, CD83, STX3, SOX9, S100P, ZFPM2, SCGB1D2, SLC1A3, PIP, ID3, ZNF423, IFI6,
GULP1, MSLN, NNMT, PARP12, PTPRN2, GABRP, TCEAL9, CTSH, SST, NID1, RCBTB2, MMP7, TOB1, SPRY2, WSB2, CCN1, STS, CGRRF1, SAMD9, TCIM, PUDP, HS2ST1, PLPP3, OSR2, MECOM,
CPB1, F13A1, FABP4, TBX3, PDE4A, TCTA, IFT57, SULT1C2, TM4SF1, ISG15, CPM, FXYD3, TNFAIP3, PGBD5, ARHGEF40, TMEM260, RPS6KA2, CD163, GALNT12, TMEM100, RTP4, CD36, LAMB3, FZD10, MDK,
CXCL3, BHLHE41, ERAP1, EMP1, PTX3, SCGB1A1, SERPING1, CLIC5, PDZRN3, LARP6, WT1, F3, ABCA8, KRT7, KLF5, CFB, AKAP12, CDKN2C, CRABP2, ABHD3, CXCL2, PBX3, ALOX5, CHAC1, ASS1,
DENND2D, FKBP1B, AZGP1, CCL2, ERP44, GLIPR1, SLC26A3, SMC1A, ITPR3, ITGA6, PRDX2, ACSL5, KCNK1, ADIPOQ
